# A549 RESVERATROL 10NM 24H

Organism: Homo sapiens
Source: Enrichr library Sciplex Drug Perturbation Signatures 2025
Set type: genes differentially expressed after treatment with a drug or compound
Resource: https://jaspar.elixir.no/

Up-regulated or higher (500):
GATAD2A, CWC27, RPL31, MAZ, CAPZB, CUL5, ALCAM, OAZ1, ITPK1, GPC1, HECW1, SLC25A5, LOC112694756, AKR1B10, UBB, HINT1, KRT81, AMBRA1, ADAR, SPTBN1, KLHL29, RPAP2, GPX2, RPS5, PLOD2,
CD81, HNRNPU, TNPO3, SUPT16H, LGMN, RFWD3, LNX1, EP300, LBR, PKM, RPL37, ILRUN, RBBP6, DENND5B, FZR1, HIF1A, PYGB, SF3B2, EIF4G2, ASPM, CSGALNACT1, ITM2B, VIRMA, CAND1, LAMP2,
GANAB, SYNGR2, GNB1, TMBIM6, IQGAP1, POLR3A, PARN, TM7SF3, FTL, USP3, ERCC4, P4HB, UBTD1, DIS3L2, XRCC4, DNMT1, FASN, AKR1C2, CDC42SE2, MBD4, RAPGEF2, APLP2, KIF21A, HSD17B12, CSNK1D,
TNFRSF1A, ALDH3A1, PSMD8, FUCA2, COX6A1, AREG, MIDEAS, ACTN4, BRCA1, SLC12A2, UCHL1, RRBP1, NAA25, TRIP11, DOCK5, ATF7IP, PSMA4, YWHAZ, ARHGAP26, NCOR2, EIF4A1, PRKRA, HOOK3, RB1CC1, DDOST,
PRRC2B, DCAF7, KIF23, NDUFS1, AKR1C3, PPIG, ARHGAP17, GTF3C1, TMOD3, ANKLE2, PLCXD3, AP2S1, POLA1, USP45, RPLP0, SEC61A1, CARNMT1, LRP6, ANO5, SEC24C, GRK5, DHCR7, S100A10, CHPT1, SOS1,
NUP214, RANBP2, ANXA2, BARD1, GNPDA1, CPM, TMEM123, CHKA, CLIC1, BCAR3, EGR1, UACA, GCLC, PHF20L1, GART, ATP2B1, ACTR2, YWHAB, KRT18, PROC, RBL1, XRCC6, KIF2A, ATP2A2, PDE10A,
RBM28, FANCA, PCYOX1, CD24, BCAP29, RFK, IARS1, ZNF618, SRGAP1, PDE7B, ASTN2, DSTN, VPS53, RPS21, TCF12, HUWE1, PLEC, AK1, CYP2R1, TAC4, SET, MED13L, ANAPC16, SLC31A1, CCDC125,
CUL3, RPL19, KIF24, BRI3BP, KLHDC4, GGNBP2, RCL1, LGR4, SH3D19, ANLN, NUDC, TXNDC11, CCND1, M6PR, METTL8, GTF2H3, PCSK6, MPHOSPH9, MAPK14, EIF2S3, DAG1, SETD1B, RPS6KA3, SCAPER, ROBO1,
SMCHD1, TBC1D14, MAP3K20, ALDH1A1, RPL28, ITGB1, PALS2, AUP1, TMED9, RPL5, ATP5MJ, ATL2, NSMCE1, SLC7A5, RPL37A, STRN3, ATP8B1, BCAP31, UTP20, PHB1, G6PC3, N4BP2L2, GAPDH, NCKAP5, WDR27,
HACD3, KAT7, ZDHHC5, WAC, MGST3, FBXW7, PSMA7, TMSB10, MYRF, DIAPH2, SRSF2, RTN3, RPS7, MAPK8, UBC, TPX2, POLR2L, SCLT1, PDE4B, ZNF787, WWTR1, LMNB2, RPL23A, RPS8, LARP1,
MEGF9, CELF1, GTF2IRD1, MRPS21, ESYT1, RPL15, FBXO17, GSK3B, PRR11, CMSS1, ZFAND5, EBF1, ATP5MF, IMMP2L, B4GALT4, INTS9, RPLP1, SLC39A10, ACTG1, RRP36, MMS22L, ERC2, HSP90AA1, CRADD, ATP5F1C,
MBNL1, CALR, EPRS1, EPB41L1, CARHSP1, HMMR, ZRANB3, GSTCD, SMG1, PHIP, ARPC3, KRT7, RBM10, CLU, PRC1, PHKB, ST3GAL2, NT5C3A, POLK, CCNB1IP1, CGGBP1, WDR62, HGS, GALNT2, NCOA3,
DOCK7, RANBP10, RPL13A, ACLY, KRT19, MGME1, SERBP1, MLH1, GOLGB1, RPS6, VSIG10, STK33, EIF4B, PITX1, PDLIM1, KCTD20, PFN1, PLEKHG3, PIR, EIF4A3, IGF1R, VDAC3, ATXN7L1, ACER3, MIS18BP1,
ARF1, EXT2, ENO1, SERPINB6, VTN, HRNR, PIKFYVE, KNOP1, EMSY, TP63, GPS1, VPS35, UBR2, PPP1R12A, GINS2, FAM177A1, HSPG2, XPO4, RPL23, SRPK1, SRSF7, MRPL13, ULK4, RBM17, TPI1,
HDAC4, FADS2, GEMIN5, GPAA1, MED27, WDPCP, PRMT1, CCNI, LRPPRC, GGCX, TK1, WAPL, NCLN, NOL10, CDK6, IGFBP4, SNRPB, CENPF, UGDH, TRIP12, HNRNPR, RNF115, COX8A, MAML2, S100A6,
DNM2, KPNB1, MAPKAP1, APRT, FAM120A, SAP30BP, SUZ12, LRRK1, ARL6IP1, SEPTIN7, DTD1, DIAPH3, ATE1, DNAJC5, NFIA, TUBA1B, RSL24D1, RRM1, DPYD, CTSB, DGAT1, EBAG9, NAA38, XPO1, DSPP,
NPLOC4, STK35, TRUB2, SRBD1, ECT2, XPO7, MYDGF, WASHC4, TIMP2, ERMP1, WDFY1, TMED3, MAP3K5, PRDX1, CEACAM6, CELSR1, SCAP, FARP2, ALDH3B1, CNOT1, GMCL1, TUBB, PLCE1, ECPAS, YWHAE,
BPTF, ACACA, PACSIN2, AP2M1, CMIP, ARHGAP11B, FLII, CDC5L, CPNE7, PHLDA3, GJD3, PRKCE, GABRB3, CATSPERG, IKBIP, AIMP2, CAPNS1, RPS3, CLASRP, ATP1B1, CRK, SLC9A2, PAPOLA, HSPD1, CENPE,
ZMIZ1, IGSF11, PTGES3, PTAR1, CALM1, GMNN, ATAD2, GSPT1, KRT8, PPP1R12B, QPCTL, TACC3, TRIM27, ELF3, PRR12, NUDT5, OSMR, SNAP25, MTOR, TNRC6C, POLR2A, SEC14L1, PDSS1, ZFHX3, RSRC1,
BRD4, HSPH1, TNKS, FOXRED2, BRD7, DMXL2, RYK, RBM15, PRKDC, DDX56, CSNK1A1, AGFG1, TBC1D16, BLVRB, ARHGAP42, ST3GAL3, REST, NUP88, MARCHF7, BCAS3, SEMA4D, TFF1, PANK3, WDR26, RPLP2

Down-regulated or lower (500):
SCD, SSH1, C5, PPIB, SSR4, SLC2A13, CAMK1D, ATRN, SETD2, PTPN4, SLC45A4, ADGRG6, RAB11FIP1, RAPH1, ERC1, MBTPS2, DOP1B, NR6A1, VPS35L, EHBP1, PLS1, CIB1, KHDC4, DNAAF9, DUSP16,
ATRX, EXOC6, SPACA6, GLI2, FTH1, PPFIA1, ZKSCAN1, DCAF6, OSGIN2, SEC11A, APPL2, ZNF280D, MAP2K4, DYNC1H1, LRP1B, ATP9A, UBE2D2, UBE2K, OPHN1, SRSF11, NUBP2, PHACTR2, EVA1C, CUX1, RUSC2,
RNF216, CHST11, TRIO, ASH1L, CDK12, RAB11FIP3, RABGAP1, TTC7B, STAU1, PLEKHH2, ANXA4, CNKSR3, UTY, TSPAN14, ITCH, RALGAPB, ANKIB1, ASAP1, HIP1, CTSD, MLPH, SMAD3, USP34, CNNM2, BCL2L13,
FBXW11, PPM1H, RUFY1, PPP1R13B, NTN4, P3H4, KLF3, CHGB, RC3H2, AVL9, GRIPAP1, ZBTB38, MAPK1IP1L, NFAT5, NECTIN2, GLG1, CACNA1D, ADNP, RABEP1, UNC13B, PTK2, NUMB, GNAQ, NQO1, CAPZA1,
ARL15, WIPF1, NRIP1, PLCB1, NEDD4, BICC1, CLIP1, ANKFY1, SEMA3C, NFATC3, TMEM117, ARHGAP24, SLA2, PITPNC1, ANKRD44, LPAR1, CPT1A, ATXN2, GSE1, CNTNAP3B, PTPRF, NSD2, GRB10, WWOX, SND1,
SMAD2, KLF13, TASOR2, STAT3, AKAP12, NUCKS1, SHANK2, DIAPH1, PRKRIP1, BRD10, BSG, COPB1, SUPT5H, LRRFIP2, NR4A1, VMP1, NRP1, MLEC, PEAK1, TNFSF15, REV1, NFE2L1, TXNRD1, XRCC5, RAP1GDS1,
AQR, UEVLD, NEO1, TBL1X, CYB5B, SMC6, INSR, GALNT1, WDR20, DARS1, ZNF638, LRBA, ABCC3, VPS54, RAB1A, LIN7A, DCBLD2, MUC5B, UBE2I, DNAJB14, CCDC88A, TRAM1, CALU, TMCO1, RASA2,
SHLD1, MTUS1, FOSL2, FRYL, EFNA5, FMNL2, MYO1D, BRAF, PTBP3, HLA-E, NCOR1, KRIT1, LIPH, HIPK2, NR2C1, STOM, SIDT1, ENSA, CDK19, PARVB, PITPNA, MEIS3, KLF6, TNRC6A, TNRC6B,
AOPEP, ZNF704, PTPN12, USP53, ELK4, ZBTB20, NPAS2, PTGR1, KCNT2, FBXO11, CASK, PAPPA, BCL2L1, SLTM, UBN1, KPNA6, NEBL, ZNF609, BTN3A3, UBR4, PLEKHA7, DENR, LITAF, ARFGEF3, MLXIP,
EFTUD2, TGOLN2, NRCAM, ARHGEF11, MELK, NF1, SLC7A6, DHX37, TNPO1, AHCYL2, SMIM44, NBEA, RERE, RHPN2, STARD7, NRF1, TAOK1, CNNM1, BICDL1, INVS, SCAF11, CDKL5, PPP2R2D, SCAI, SLC23A1,
ACYP2, ZFAND3, TRIM9, RPL7A, OSBPL10, AAK1, SH3PXD2B, PTPRJ, NBDY, SERPINE1, ALG8, PTPRK, KLHL20, LRMDA, TACC2, PARD3B, CADM1, ABCC4, ABCC1, STRBP, MED13, ANKRD30A, OGA, GOLIM4, GABPB2,
RPL3, KSR1, KIFC3, TOMM40, PSD3, POU2F1, SPG11, CSTPP1, AP1S3, CEP290, INTS6, AFF1, MLLT10, PLPP1, AKT3, SFTPA2, GPC6, RBBP8, ATP6V1D, DHCR24, SOAT1, MYO10, CYP24A1, ABCA5, CPEB3,
MON2, THSD4, TMEM135, EIF3B, FAM222B, RNF111, HACD2, PPP1R9A, HECTD4, SREK1, GSR, RARS1, TBL1XR1, RC3H1, PRKCA, CLNS1A, BAZ1A, COPA, FLOT2, SSH2, LARP4, SYNJ2, GOLGA4, FAM161A, FGB,
SYT1, MGLL, GALNT11, HDLBP, BCCIP, SH3KBP1, SLC7A11, ERBIN, LARP4B, MAP3K14, ARHGEF28, PGK1, SPRED1, ITGAV, PSME4, PCED1B, TXN2, AUTS2, ARHGAP12, GPRC5A, TANK, RABGAP1L, CYRIB, BIRC6, SSR1,
MAML3, METAP2, TANC2, PARD3, SNX4, KIAA1958, ANKRD11, FRMD5, NRG1, PPP3CB, DHRS3, ZSWIM6, SYNRG, FKBP10, WDR33, ALDH3A2, LPGAT1, FANCL, NCKAP1, DLGAP3, ENOSF1, PIP5K1A, PTPRM, ZFR, BMERB1,
MKLN1, RIC8B, NEB, PDE8A, MUC5AC, NBAS, EPB41L4A, JMJD1C, PDCD11, PDE3A, FRY, TOR1AIP1, ROCK2, INO80D, GPCPD1, TTC17, CFH, UBAP2, ZMYND8, PLIN4, AVPI1, XIAP, LAMC1, MAGI3, PAWR,
DDX17, BTRC, PDIA3, RORA, MACF1, ATXN3, DEAF1, CCDC92, YAF2, PCLO, BMPR1B, RBM39, SMG7, LGALS8, SIK2, PHGDH, FOXP1, ENAH, YIPF4, RSPO3, PHYKPL, DDX52, OLA1, FRMD3, IP6K1,
DNMT3A, GALNT10, TBK1, DCP1A, DHDDS, BTBD9, VPS37A, SCARB1, RNF213, RBM41, CNTN1, CD151, STRN, SBNO1, TLN2, SLC39A11, RECQL, CST3, HIVEP2, EEF2, AP2A2, ARHGAP29, DRAM1, PTEN, CLCN3,
GRB2, THSD7A, DOCK1, FGD6, TBC1D22A, CLINT1, LMNA, FLNA, ZZEF1, ARIH1, RLF, CLASP1, METTL16, HSDL2, ABL2, KDM6A, ANAPC5, PANK2, INTS14, COMMD10, FN1, AGAP1, IGF2BP2, SOCS6, TMEM245,
PPFIBP1, SERPINA2, GNG12, UBA2, UBR1, SNX25, ATP1B3, FAM107B, GALNT15, PATJ, DSCAM, PGAP1, FAM168A, TOM1L2, HERC1, PHLPP2, ZNF33A, RAB28, SCMH1, TRPC4AP, CARMIL1, VPS13C, CUL1, MRTFB, CHD9
